Gene set: A549 G007-LK 100NM 72H
Species: Homo sapiens
Database: Enrichr library Sciplex Drug Perturbation Signatures 2025
Set type: genes differentially expressed after treatment with a drug or compound
Resource: https://jaspar.elixir.no/

Up-regulated or higher (500):
ABHD17C, ABI2, ABLIM1, ACACB, ADAMTS10, AGPS, AGR2, AKAP12, AKAP13, AKAP9, AKT3, ALCAM, ALDH3A2, ALDH3B1, AMBRA1, ANKAR, ANKRD11, AOPEP, AP2B1, ARF4, ARFGEF3, ARGLU1, ARHGAP24, ARHGAP32, ARHGAP42,
ARHGEF28, ARHGEF3, ARID2, ARID4B, ARL5B, ARMC9, ARRDC2, ATG5, ATP13A3, ATPAF1, ATXN3, AVEN, AXL, B3GALNT2, B9D1, BCAS1, BCAS3, BCL2L1, BICC1, BICRAL, BMERB1, BMP6, BMPR1B, BNIP3L, BRD3,
BRWD1, BTRC, C1RL, CA12, CA8, CACNA1D, CACNG8, CAPN2, CAPN7, CASK, CATSPERB, CCDC57, CCNY, CD55, CDC27, CDC42BPA, CDK6, CEACAM1, CEP350, CEP85L, CFH, CHCHD2, CHPT1, CLIC4, CLIP1,
CNKSR2, CNTN1, CNTNAP3B, COG5, COL4A3, COP1, COPE, COQ8B, CORO1B, COX7A2L, CP, CPEB4, CPLANE1, CPNE4, CPPED1, CREM, CSGALNACT1, CSNK1A1, CSTPP1, CTTNBP2NL, CUL4A, CUX1, CYFIP1, CYP20A1, CYP24A1,
DAPK1, DAZAP2, DDX50, DERA, DGKD, DHTKD1, DIP2B, DKK1, DNAAF9, DNAH14, DNAH5, DNM1, DPY19L1, DPY19L3, DSCAML1, ECPAS, EDN1, EFR3A, EHBP1, EIF2AK3, EIF3E, EIF4B, EIF4EBP2, EML4, ENAH,
EPC1, EPS8L2, ERN1, ERRFI1, ESYT2, ETF1, ETNK1, EYA4, EZR, FAM107B, FAM114A1, FAM13A, FAM149B1, FASTKD1, FBXO11, FBXO17, FBXW7, FCGBP, FGB, FGG, FILIP1, FN1, FNBP1L, FOSB, FOSL1,
FOXO1, FRS2, FSTL4, FYCO1, G3BP1, GALNT10, GALNT15, GAREM1, GARNL3, GBE1, GCC2, GCLC, GEN1, GFPT1, GLIS3, GLYR1, GNE, GOLM2, GOLPH3L, GON4L, GORASP2, GOSR1, GPCPD1, GPR107, GPRC5A,
GRN, GSE1, GTF3C2, HBP1, HDAC8, HEATR5A, HERC1, HIP1, HIPK3, HM13, HMGCS1, IDH2, IER5L, IFNGR2, IGFBP3, IGFBP4, IGSF11, IL18, IL6ST, INO80D, IPO7, IRS1, IST1, ITCH, ITFG1,
ITGB1, ITM2C, ITPR2, KDM5B, KDM5C, KIAA0319, KIAA0753, KLF6, KLF7, KLHL24, KLHL5, KMT5B, LANCL1, LCLAT1, LDLRAD4, LHPP, LIMCH1, LLGL2, LMAN2, LMCD1, LOC102724023, LRMDA, LRSAM1, LSM14A, LTBP1,
LTBP4, LUC7L, MACROD2, MAGI2, MAML3, MAN2A1, MAP2K1, MAP2K5, MAP3K20, MAP4, MBNL1, MDM2, MECP2, MEF2D, MEGF8, MFSD11, MGLL, MIA3, MMAB, MON2, MPHOSPH9, MTCL1, MTDH, MTHFD1L, MTUS1,
MUC13, MUC5AC, MUC5B, MYO10, MYO1D, MZF1, NACA, NADSYN1, NBAS, NBEA, NBEAL1, NCEH1, NCOA7, NCOR1, NDRG1, NDUFA10, NECTIN2, NFAT5, NHS, NOSTRIN, NOVA1, NR1D2, NR4A1, NR4A3, NRAS,
NRG1, NTRK3, OGA, OSBPL1A, P4HA1, PABPC1, PACS2, PAIP2, PAN3, PAPPA, PAPSS1, PARN, PCDH9, PCNX1, PCSK7, PDE10A, PDE1C, PDE4D, PDE7A, PDE8A, PDIA3, PDXDC1, PELP1, PER2, PGK1,
PHF21A, PHKB, PHLPP1, PHYKPL, PIAS1, PIBF1, PICALM, PKN2, PKP4, PLAA, PLAUR, PLCB1, PLCD3, PLD3, PLD5, PLEKHA1, PLOD2, PLS3, PMEPA1, POGZ, POTEF, PPP1R13B, PPP6R2, PRKD1, PROCR,
PROS1, PTGR1, PTPRF, PTPRK, PTTG1IP, RAB1A, RAB2A, RAB6A, RACK1, RALGAPA2, RAPGEF2, RBM39, RBM47, RBMS2, RHOBTB1, RHPN2, RIN2, RIOK3, RNF138, RNF145, RPL13A, RPL14, RPL15, RPL5, RPL8,
RPS18, RPS3, RPS6, RPS6KA3, RPS6KB1, RPS8, RSBN1L, RSRP1, SANBR, SBF2, SCAF8, SCARB1, SEC11A, SEC23A, SEC24A, SEC24D, SEC31A, SEC63, SEMA3A, SEMA3C, SERINC5, SERPINB1, SERTAD2, SESN1, SESTD1,
SH3D19, SH3PXD2A, SH3RF2, SHLD1, SHLD2, SIK2, SIPA1L3, SIRT1, SKIL, SLC12A2, SLC22A23, SLC23A1, SLC25A21, SLC25A37, SLC25A43, SLC2A3, SLC35D2, SLC38A1, SLC38A2, SLC39A14, SLC41A2, SLC4A7, SLTM, SMAD2, SMIM14,
SOS1, SOS2, SP100, SPAG9, SPATA6L, SPATS2, SPRED1, SPRED2, SPTLC2, SREK1, SRGAP1, SSR1, ST6GAL2, STX2, SVIL, SYAP1, TACC1, TANC2, TAX1BP1, TBC1D15, TBC1D8, TES, TFB1M, TFPI, TGFB2,
THEM4, THRB, THSD4, TIPARP, TM4SF1, TMC5, TMCO1, TMEM156, TMEM168, TMEM230, TMEM39A, TMEM65, TMOD3, TMPRSS4, TMTC2, TNFRSF10D, TNFSF15, TNRC6A, TNRC6B, TP63, TPM1, TPM4, TPT1, TRA2A, TRAF5,
TRAP1, TRAPPC9, TSC22D2, TTC17, TTC28, TTC7A, TUBD1, TXNRD1, UBAP1, UBE2E2, UBE2H, UBN2, ULK2, UNC13B, USH1C, USO1, USP32, USP34, USP49, USP53, VCL, VCP, VEZT, VGLL3, VTI1A,
WDR35, WDR45, WDR59, WDR73, WSB1, WWC1, YAP1, YIPF4, YWHAQ, YWHAZ, ZBTB20, ZBTB35, ZC3H8, ZDHHC20, ZDHHC21, ZFAND5, ZFP14, ZNF148, ZNF277, ZNF33B, ZNF592, ZNF609, ZNF644, ZSWIM5, ZZEF1

Down-regulated or lower (499):
CAB39 GSK3A HACD3 SSH1 SUPT16H SCD DIAPH3 FASN CYP2S1 NPAS2 WNK1 RPL30 LPP U2SURP CLPTM1 ERMP1 NEIL3 CMSS1 SAP30BP SLC38A10 H3-3B NAA25 CDC50A SLC27A2 GPC6
RTN3 STIL YTHDC2 IGF2R BTBD7 CCND3 NRIP1 CEP192 LMTK2 DENND5B ATAD5 IQGAP2 EEA1 PDE3A ITSN2 SS18 RPS12 GNB1 LAMB1 CDC123 YY1 CCDC91 PRPSAP2 ANKRD27 ROBO1
EPHA6 ABHD3 S100A4 PIP4K2A LAPTM4B SNRPD2 ZBTB38 CD2AP H2AZ2 EFTUD2 KIF14 MCM4 CERS6 SPIDR GNPDA1 MLPH SMAD3 FTL BRI3BP TPX2 ANXA1 LITAF SACS AHNAK2 MDN1
JMJD1C CHD4 MSH3 STX8 BLVRB MYOF MDM4 SLC22A3 KRT8 OPA3 P3H4 STIM1 KIF18B TOP2A KDM5A GATAD2B RPL7L1 CCNI MARK2 SDF4 RAPH1 AKR1C3 UBE2D2 HNF1A BNC2
FGFR1 SAE1 RAB10 TUBB ARHGEF12 PKM RRM1 UBR4 SPICE1 TEAD1 VDAC1 ACTN4 SLC35B4 NFE2L1 MRC2 ZMYND11 ATP1B3 SREBF1 WDR27 GPHN SLC2A6 GPRIN3 IMMP2L DOCK4 GPR135
WDR43 GATAD2A NRCAM SMARCC1 SMOX KATNBL1 RNF13 SETD5 VPS54 PPM1H IQGAP1 SRRM2 HSP90AA1 HUWE1 DNA2 COG4 R3HDM1 COPZ1 LAMP2 HMGB1 ZFAND3 EIF4G2 PHIP DLG1 ABHD2
RPS21 PPP2R5E ASPM HSP90AB1 PTPRJ HERC2 KMT2A EPRS1 QRICH1 MPRIP LRIF1 ENO1 COX11 G6PC3 PARD3B NFIB BLM BAZ1A NUP155 UBE2G1 EXOC6B ZNRF3 APMAP CDKL5 PCDHB16
KIAA1671 NSD1 LCOR VPS13B ARHGAP35 PFN1 DCBLD2 NRP2 ITGA6 CNOT6 SNTB2 POU2F1 SSH2 TXNL4A DHX30 HSD17B12 LPCAT3 GAPVD1 TAOK1 NCKAP5 CEACAM6 PBRM1 PRRC2B AKR1B10 ARB2A
BAIAP2L1 ABCC2 INTS6 TPR CMTM6 CPLX2 PLEC HIPK2 UBL4A NSMCE2 PYGB KIF13A CFAP44 SMG1 AKR1A1 SPTBN1 ABHD12 PRKDC MGST1 COMMD10 TM9SF4 LARP4B EPB41L1 SMIM44 NEBL
MAGI3 PROC KTN1 PLEKHA6 ARL15 CAPNS1 RPL38 DUSP4 NDUFS4 TRIM37 IGF1R TRIO PPM1G KRT18 CMC2 PTPRA SRSF4 ADNP SLC35F3 LIMS1 MSRA MKI67 PGPEP1 ILF3 GOLT1B
CST3 MCCC2 TNPO1 TASOR2 MED27 EEIG1 CENPP VAC14 PA2G4 JPT1 SNRNP70 MBOAT7 HECW1 KPNA6 ARHGDIA MRPS34 CD81 WARS1 CTNNBL1 GLMN B4GALT5 BIRC6 MAP7 UCHL1 SERPINE1
ATP1B1 E2F3 DCTN1 TAOK3 CRADD CMIP KANTR FBXO42 PHGDH TUBA1B TBC1D22A AKR1C1 TOP1 PDZD8 TMTC3 CTSD EIF4G3 DST SLC30A5 UBA2 MYH10 TACC2 SLC1A5 TMEM135 CNKSR3
PACSIN2 LHFPL2 GRAMD1A NEDD4 CEP128 CBX5 NF1 KANK1 AKAP8L CDC42EP4 HNRNPM NFX1 UBASH3B UIMC1 PLPP1 AKR1B1 TNRC18 GOLGA4 GSR PRRC2C EXT1 AKR1C2 PPP1R12A SARS2 APRT
CLU RAB31 CENPK SMURF1 KRT7 NCAPD3 ACACA ATL2 BRCA2 PDLIM5 FXYD5 RAPGEF1 FGD6 KRT81 BAZ1B HECTD1 MMS19 ATXN2 ARHGAP21 MAP3K2 ATP2B1 TPI1 GAPDH RPLP0 ECT2
RNGTT ICE2 INF2 AQR ZMYM4 TUT4 GPAA1 VMP1 RABL3 PPP3CA APTX FLNA RABEP1 KPNA2 SLC7A7 PAPOLA TAPBP GPC1 LARGE1 SIN3A CADM2 CCT6A MYO1E EPS15 CCND1
HNRNPU DYNC1H1 GRAMD1B RAD51B KDELR1 EGFR TKT RBL1 CAPRIN2 ERGIC2 NOP58 ROCK2 NUSAP1 KYNU ALDH1A1 RPL32 KHDC4 PARD3 AGAP1 CLSTN1 RPS7 DDX17 FDPS CUEDC1 AGFG1
RAD9A UBE2K VGLL4 TXNDC12 UBC RAB3GAP1 NDUFV1 TFDP2 PPP6R3 RUFY1 NQO1 PRPF40A NOL10 ANXA2 RPL23A SMG6 FANCC ECI1 TANC1 ASPH LIN9 ASH1L S100A6 CLTC ANP32A
HADHA MAP4K3 GCLM DLG5 ANP32B SLC7A5 PBX3 FGFR4 SON GPX2 ASAP1 ADAR RPLP1 MAP1B RCC1 FBXL17 CHD8 BSG IRAK2 SPATS2L TCF7L2 RPL35 RBM15 EIF3B DSCAM
PTMA TBC1D14 ATAD2 EPS8 APPL2 CENPF MAPKAP1 ALDH3A1 CKAP4 IGF2BP1 UBR1 ABTB3 BAZ2A HSF1 CAMK2D PTGS2 MYL6 TOB1 MARCHF6 CHD9 UGDH NUMA1 CALR HJURP BRIP1
XRCC5 GRIN2B SEPTIN9 LMNA SQSTM1 RARB TPST1 CANX ZFR QSER1 PTPN12 AP3B1 MED13L PTMS ARHGAP26 NCAPG2 ZMYND8 RPLP2 COL5A2 KLHL20 NLN RPL28 XPO1 ITM2B
